Organism: Homo sapiens
Source: Enrichr library RNAseq Automatic GEO Signatures Human
Set type: genes differentially expressed between conditions of a GEO RNA-seq study

Up-regulated or higher (250):
METTL21A, CAPZA1, PRMT3, ATP6V1H, TMEM160, CD1A, C1orf122, PRKAR2B, SERINC5, POLR2D, CCDC34, SARNP, FAM53C, ARLN, PLGRKT, ATG7, AURKA, CPSF3, ARMC1, INTS12, ATXN10, CRYBG3, NCAPG, MRPS21, EMILIN2,
KCNQ3, NIT2, MRPL19, ZFYVE21, WWC1, MRPL41, SNAP23, GLUD1, NDN, VPS35L, DHFRP1, CEP70, EIF5A, UBB, GFM2, CLMN, CDC42BPG, SSBP2, IGF2BP1, CD109, CENPU, MIEF1, NOLC1, USP7, MRPS16,
OXLD1, GCA, TSPAN7, ERG, PRDX3, CCNH, TRMT10C, DDX28, CHI3L2, EXO1, RAG1, CDK1, ADISSP, TAF9, THEMIS, OLA1, ARMCX4, TADA3, TCEAL4, SERPINH1, EID1, DNAJC30, ATP6V1A, ENO1, MTFR2,
GPR161, SLC25A17, JPT2, LRRC1, ELP2, PERP, GTF2H2, TFDP1, ADD2, APH1A, UBLCP1, ARID5B, NOC3L, NUDT8, RFC3, KANK2, QNG1, POLR1G, GAS7, RAD18, UTP11, SLC18B1, ASCC3, IL17RD, COQ3,
PITRM1, SNRPD1, OSBPL6, CCDC3, MRPS31, SKP2, HES6, MRPS30, ASPNAT, C9orf40, DTYMK, NAE1, DPYSL5, RAD51C, MPP3, JAKMIP2, SLC25A10, INTS10, ATP6V1B2, GRSF1, UBA2, NEDD9, NT5DC2, MRFAP1, KYAT3,
PCDH9, GLI3, POPDC1, ZNF827, PTPN3, WASF3, MMUT, FH, PHYH, OIP5, AMOTL1, USP53, NEK2, CARMIL1, EHBP1, FAM229B, TTLL12, SMU1, ACTR10, CD1E, DARS1, CHML, VPS35, MYH10, POLR2F,
GALNT11, DMAC1, PCGF5, STAMBP, FKBP3, CCDC22, COQ8B, LRPPRC, TMEM131L, SDHAF3, KDM4D, EIF2B3, POLR1B, ST13, LYRM2, COMMD4, OXCT1, THOP1, RTN4IP1, MPP7, ENDOG, AFG3L2, PEBP1, TMEM132D, DHCR24,
EHD4, CPNE3, FBXW9, GLO1, STARD7, GEMIN4, ATXN7L3B, SESN3, PEX2, FLNB, PTGES3, ZC3HC1, SRSF8, CYFIP1, C14orf132, ZDHHC9, SOWAHA, VCP, ABCG2, ABCE1, GATM, DLGAP5, ENOX1, HOXA13, RRAGA,
PSMA6, FRMD5, LACC1, KLF15, ITGAE, MND1, SLC25A4, TPI1, ATP1B3, RIMS4, GNA12, IMP3, NUP155, BZW2, VDAC3, EI24, TENT2, BCL11A, CDK7, MPP2, IFNLR1, CERS1, GCSH, MID1, RIOK2,
HAUS1, NUDT16L1, BEND7, STIP1, AASS, MRPS23, SLC46A1, SMIM26, ATG4C, CCNB2, NREP, PAIP2B, CAND1, KIF14, BAG2, RWDD3, AKT3, PRAG1, ABHD10, UTP6, ADCK2, INTS14, SF3B5, MCCC1, TMED3

Down-regulated or lower (250):
ABCA2, ABCA7, ABCC1, ABHD4, ABLIM1, AC004057.1, AC027682.1, ACTN4, ADAMTS10, ADARB1, ADGRE5, ADM2, ADORA2A, AFG3L1P, AGAP2, AKNA, ALOX5AP, AMPD3, ANKHD1-EIF4EBP3, ANKRD13D, ANXA11, ANXA2, ARID1A, ARRB2, ARRDC3,
ATF6B, ATG16L2, ATP10A, ATP11A, BCL9L, BCORL1, BICRAL, BIN2, BMF, BRD1, BRPF1, C12orf57, C9orf78, CACNA1H, CAMK2G, CASZ1, CCNL2, CD2, CD226, CD3E, CD52, CD96, CELF5, CFAP410, CHSY1,
CILK1, CLEC16A, CLIP2, CLSTN1, CREBBP, CRTAP, CTSW, DGKA, DGKG, DGKZ, DIP2A, DNAAF3, DNAH1, DNAJB9, DOCK11, DPF3, DRAP1, DUSP12, ECE1, EML3, EXOC8, FAM169A, FCHO1, FCHSD2, FLI1,
FOSL2, FTH1, FTL, G6PD, GALNT3, GATA3, GIMAP5, GMPPB, GPR68, GRK5, H1-0, HCN2, HLA-A, HOXB3, HS6ST1, HYOU1, IER3, IFITM2, IFT140, IL16, IL17RA, IL17RE, IL32, ISG20, ITGAL,
ITGB7, ITPKB, ITPRIP, JAK3, JMJD7-PLA2G4B, KCTD17, KIAA1549, KIF5C, KLF10, KLHDC4, KMT2E, KRI1, LAIR1, LAPTM5, LAT, LRP8, LSP1, LY9, MAF, MANBA, MAP3K8, MARCHF9, MARK2, MBD4, MED13L,
MGAT5, MIB2, MICAL1, MINK1, MRTFA, MT-ND3, MYCN, MYO5A, NAA16, NBEAL2, NEDD4L, NLRC3, NLRP1, NOL4L, NPR2, NPTXR, NUMA1, NXF1, OGFOD3, OSBPL3, OSTF1, PALLD, PAPPA, PARP12, PARVG,
PCGF2, PCNX3, PDE7A, PDIA4, PDZD4, PEDS1, PGAP6, PHF12, PHF20L1, PIEZO1, PLCB1, PLCB2, PLCG1, PLCH1, PLEC, PLEKHF1, PLXNB2, PPIB, PPP1R18, PRF1, PRKCZ, PRPF6, PTK2B, PXK, PXN,
RAB15, RAC2, RALGDS, RAP1B, RBM6, RCOR2, RFX1, RGL2, RGS12, RGS14, RHOF, RNASEH2C, RNF166, RNF44, RORA, RPS11, RRP8, RTN4RL2, RUFY3, RUNX2, SAXO4, SBNO2, SCUBE1, SEMA7A, SEPTIN1,
SH3BGRL3, SHANK1, SIGIRR, SIX4, SKAP1, SLC38A5, SLC39A13, SLC48A1, SLC7A6, SLFN5, SMAD6, SMTN, STK38, STT3A, STT3B, SUN2, SUSD4, SYTL1, SYVN1, TAF4, TAF6, TANK, TBC1D10C, TDRD9, TESPA1,
TLE2, TMEM268, TMEM94, TNFRSF14, TNFRSF1A, TNFRSF25, TRIB2, TRPM2, TSHZ1, VCF1, WDR26, XAF1, XBP1, ZFAND2A, ZFAND3, ZFP36, ZFP36L1, ZFYVE28, ZMIZ1, ZMYND11, ZNF362, ZNF367, ZNF711, ZNF738, ZSWIM8

Set: Jurkat Clones Cbap-Knockdown Sets GSE69511 1
Study: GSE69511
